LY2090314_HepG2/C3A
Homo sapiens, Harmonizome dataset Tahoe Therapeutics Tahoe 100M Perturbation Atlas

LY2090314 perturbation in HepG2/C3A cell line (Tahoe Therapeutics)

Set type: drug perturbation
Association: gene-drug perturbation associations by differential expression of gene following drug perturbation
Measurement: gene expression by RNA-seq

Increased expression (100):
IGF2, SERPINE1, SVIL, IGFBP1, PLCB1, HIVEP2, SERPINA1, FNDC3B, APOB, RBM39, PAWR, JMJD1C, FOXP1, C3, ITGAV, KYNU, TXNRD1, LCOR, ELL2, EEF1A1, PSME4, IGF2BP2, TRIO, NRIP1, NEDD9,
SAMD4A, SIK3, DLC1, GRB10, MED13L, CRY1, BCL2L1, PRAG1, PUM2, PABPC1, ITCH, PCBP2, MRTFA, CCL20, DCBLD2, ZNF644, PTK2, LIMS1, NFKB1, TGFBR2, ZFAND3, HSP90AA1, RALGAPA2, ITGA2, MYO1B,
TBC1D8, DSTN, DYRK1A, ARL5B, AKAP13, AFDN, ARHGAP9, USP47, SEPTIN9, MBNL1, JAK1, DIP2B, MDM2, SPATS2L, GPAM, EIF3A, WAC, ASAP2, RAI14, SFPQ, SMURF2, LMO7, CEMIP2, GSPT1, FOXO1,
YAP1, SOS1, EEF2, MLLT10, RRAS2, KLF6, CRIM1, ACTR3, IMMP2L, NCKAP1, FHIP1A, TF, FXR1, CUL3, CAPZB, FAM107B, MAPK8, GAREM1, SNX9, RBM6, CCNY, UBA6, DIAPH1, CORO1C, EPS8

Decreased expression (100):
ENO1, SERPINA3, AKAP12, TPT1, APOA2, MT2A, GAPDH, PLIN2, RPL37A, RPS24, PTTG1IP, HSPA5, HSP90B1, SLC38A2, CP, RPS27A, TMSB10, RPS8, ACTG1, RPS12, RPL31, TM4SF1, RPL11, NPAS2, HMGA1,
FTL, GPC3, GMDS, SCD, RPS6, AHSG, ASPH, RPL35A, GBE1, RPS29, PGK1, ZBTB20, RPL23, RPS10, TPM4, NDRG1, RPLP1, IRF2BP2, IFITM1, MYL12A, PEG3, RPS23, INTS6, RPS13, ATP1B1,
SLC16A3, RACK1, RPL10A, ANKRD1, RPL19, ISG15, RPL9, RPL38, RPS3, PTPRF, RPL12, RPLP2, TIMP1, RNF213, RPL28, NPR2, GNAS, RPS16, TMEM123, ZMYND8, LOC112694756, IFI6, AHNAK, GPC6, UGP2,
RPS11, PKM, CANX, TFPI, ZHX2, S100A10, SQSTM1, SPTBN1, RPS19, RPS5, ETFB, EGR1, YWHAB, CCDC146, LRRC23, ARL6IP1, IFITM3, RPL26, RNASET2, RBCK1, NAP1L1, VDAC1, MT1E, STK17A, PARP14
